Gene list: NFYA
Species: Homo sapiens
Database: Harmonizome dataset CM4AI KOLF21J CRISPRi Gene Perturbation Atlas
Description: nuclear transcription factor Y, alpha. The protein encoded by this gene is one subunit of a trimeric complex, forming a highly conserved transcription factor that binds to CCAAT motifs in the promoter regions in a variety of genes. Subunit A associates with a tight dimer composed of the B and C subunits, resulting in a trimer that binds to DNA with high specificity and affinity. The sequence specific interactions of the complex are made by the A subunit, suggesting a role as the regulatory subunit. In addition, there is evidence of post-transcriptional regulation in this gene product, either by protein degradation or control of translation. Further regulation is represented by alternative splicing in the glutamine-rich activation domain, with clear tissue-specific preferences for the two isoforms. [provided by RefSeq, Jul 2008] (NCBI Entrez Gene Database, 4800)
Set type: gene perturbation
Association: gene-gene perturbation associations by differential expression of gene A following perturbation of gene B
Measurement: gene expression by RNA-seq

Increased expression (307):
MUC17, ZNF541, PADI4, FGF16, CATSPER4, HCRTR1, CLPSL1, HAPLN1, SLC51B, TOMM40L, RIPPLY2, TAC1, CALR3, ADRB2, AVIL, C1QTNF1, LY6G5C, GPR83, AKR1D1, FNDC9, IL2RA, PCSK2, TMC8, KCNA7, AKR7A3,
TFAP2A, POMC, SEMG1, ARHGEF25, PSPN, SCGN, HES3, HGD, PCDHB4, CYB561D1, FGF21, PPARGC1A, CEMP1, FGF20, SLC46A3, SLC26A9, LRRTM1, TREM2, SLC6A2, NR1H4, TEX13B, KNG1, ZNF467, RIMBP2, TRIM73,
GFI1, TRPV3, GNRH1, CYP4F12, ADAMTSL2, GADL1, C9orf152, FSCN3, UMODL1, TTLL2, GNRHR, LRRC63, CORO6, LGALS2, SLC23A3, TNFSF13, TCHH, CCDC68, VSTM2B, NME8, ZNF560, GJB1, SHC2, LMO1, FFAR4,
BMP8B, ASB12, OLFM4, RSPO3, RPE65, TNFSF10, DENND6B, CIMAP1D, TYROBP, AANAT, HBG2, VN1R5, ADGRG7, CXCL13, DNAAF1, MUSTN1, ACSL6, IGSF23, WNT16, RAB36, CD70, ROPN1B, SAPCD1, OTOF, NPIPA6,
LOC122526780, CHCT1, CFAP97D1, CRACDL, DNAAF8, MINAR1, MATCAP2, MYOCOS, DMAC2, PNMA8B, RIPOR1, ALDOB, FAM228A, GATA4, PARVG, NPNT, ARHGAP9, ZNF446, DAO, NXPE1, ZBTB12, CFAP99, WSCD2, ZNF436, WEE2,
SRL, FER1L6, TMPRSS11A, TACSTD2, HAPLN2, TLR4, HSH2D, C7, PLD4, GTSF1, NR0B1, GLIPR1L2, C6orf118, ADGRB2, PRR18, PRR14, SLC9A2, IAPP, BHLHA9, INHBE, TMIGD2, AMIGO1, GSTT2B, LYG1, KLHL1,
ZNF540, CAMK2A, HPD, SLC52A1, SULT2A1, SPATA3, SLC6A13, TMED6, HUS1B, LCT, RGS11, ECM1, RORC, NBPF8, SKAP1, VAX2, ZNF365, PCDHGB2, PALMD, CHST3, ARHGAP20, GAGE10, BCL6B, MOS, PEBP4,
GABRR2, CYP4X1, CTSO, IDI2, RIBC2, PHGR1, NAT2, GLIPR1, CITED1, KCNA3, GPRC6A, ZBTB7C, TTC22, ZPBP, VWF, FCRLB, DRD1, PCDHGA2, APBB1IP, PPP1R14C, KLK7, HK3, EPHA10, SLCO2B1, RASL11A,
ANKRD55, NT5DC4, SCNN1D, PLD6, RAD9B, ASCL2, FGF9, NATD1, PLA2G10, SLC10A6, KIAA1755, GAD1, CFAP53, ABCA4, ST8SIA4, PRSS27, SCIN, MEIOB, ASCL3, PSTPIP1, MMP19, MMP12, OTX1, ALDH1A1, FAM81B,
GREM2, GLRA1, IFNE, LCP1, GALR2, VCAM1, FSTL3, POTEJ, DDX4, PLGLB2, TBC1D26, CPLX1, PPP1R3C, RNF39, TEX35, SP6, CIB4, OVCH1, RASGRF1, TICAM1, ACACA, C5orf63, YPEL2, TMC1, CEMIP,
LHFPL5, IQCH, ARID2, ORAI2, CA13, ZNF814, DPEP3, PLEK2, ANK2, USP16, PI4K2A, HIPK3, C19orf53, RAB11FIP4, AIG1, SEMA3G, HCRT, PDE1C, NFX1, FBXL14, SPTB, SAMD4B, ANO5, LCA5L, RBBP9,
MYO3B, KCNK2, MYORG, ANKHD1, CUL3, RGS5, ELF1, ALDOA, UBTF, SOX11, ZDBF2, NPM3, SAMD8, CBARP, STXBP1, GEN1, AK7, PGCKA1, GPR139, STXBP4, TRIM65, ALG1, TERF2, HDAC3, NCKAP5L,
DIO2, ZNF37A, BCKDHA, TENM3, YDJC, C1orf226, ZSWIM9

Decreased expression (137):
- GARIN1B (golgi associated RAB2 interactor 1B)
- AGFG2 (ArfGAP with FG repeats 2)
- MEGF10-DT (MEGF10 divergent transcript)
- PDGFRA (platelet derived growth factor receptor alpha)
- TEX22 (testis expressed 22)
- SLC49A3 (solute carrier family 49 member 3)
- PLCD1 (phospholipase C delta 1)
- DUSP15 (dual specificity phosphatase 15)
- OR2AG2 (olfactory receptor family 2 subfamily AG member 2)
- PDZD7 (PDZ domain containing 7)
- ZBTB47 (zinc finger and BTB domain containing 47)
- MYRF (myelin regulatory factor)
- SYBU (syntabulin)
- ADGRE5 (adhesion G protein-coupled receptor E5)
- SKIDA1 (SKI/DACH domain containing 1)
- GJB3 (gap junction protein beta 3)
- TMEM74B (transmembrane protein 74B)
- KCNE5 (potassium voltage-gated channel subfamily E regulatory subunit 5)
- TRPM2 (transient receptor potential cation channel subfamily M member 2)
- BCAS1 (brain enriched myelin associated protein 1)
- C17orf100 (chromosome 17 open reading frame 100)
- MT1E (metallothionein 1E)
- SGMS2 (sphingomyelin synthase 2)
- PAQR6 (progestin and adipoQ receptor family member 6)
- DNAAF3 (dynein axonemal assembly factor 3)
- DOC2B (double C2 domain beta)
- CCDC88B (coiled-coil and HOOK domain protein 88B)
- QRICH2 (glutamine rich 2)
- LIME1 (Lck interacting transmembrane adaptor 1)
- FAM167B (family with sequence similarity 167 member B)
- LSMEM2 (leucine rich single-pass membrane protein 2)
- MCMDC2 (minichromosome maintenance domain containing 2)
- SOAT1 (sterol O-acyltransferase 1)
- ATP4A (ATPase H+/K+ transporting subunit alpha)
- MYO15A (myosin XVA)
- PROC (protein C, inactivator of coagulation factors Va and VIIIa)
- LINGO3 (leucine rich repeat and Ig domain containing 3)
- TMOD1 (tropomodulin 1)
- ACP3 (acid phosphatase 3)
- SLC66A1 (solute carrier family 66 member 1)
- GLB1L2 (galactosidase beta 1 like 2)
- ZNF835 (zinc finger protein 835)
- CFAP74 (cilia and flagella associated protein 74)
- PLLP (plasmolipin)
- FOLR1 (folate receptor alpha)
- ZNF583 (zinc finger protein 583)
- ULBP3 (UL16 binding protein 3)
- KLK6 (kallikrein related peptidase 6)
- FAHD2B (fumarylacetoacetate hydrolase domain containing 2B)
- RTL4 (retrotransposon Gag like 4)
- MAP3K15 (mitogen-activated protein kinase kinase kinase 15)
- STAP2 (signal transducing adaptor family member 2)
- DNM1L (dynamin 1L)
- SYNCRIP (synaptotagmin binding cytoplasmic RNA interacting protein)
- BDH1 (3-hydroxybutyrate dehydrogenase 1)
- CDO1 (cysteine dioxygenase type 1)
- CRTC2 (CREB regulated transcription coactivator 2)
- C1S (complement C1s)
- IFNAR1 (interferon alpha and beta receptor subunit 1)
- TUNAR (transmembrane neural differentiation associated intracellular calcium regulator)
- LDLRAD4 (low density lipoprotein receptor class A domain containing 4)
- ARMCX2 (armadillo repeat containing X-linked 2)
- UBR4 (ubiquitin protein ligase E3 component n-recognin 4)
- ZNF599 (zinc finger protein 599)
- MAGT1 (magnesium transporter 1)
- NUAK2 (NUAK family kinase 2)
- HSPH1 (heat shock protein family H (Hsp110) member 1)
- TGOLN2 (trans-golgi network protein 2)
- INO80 (INO80 complex ATPase subunit)
- ARHGEF28 (Rho guanine nucleotide exchange factor 28)
- KIF5A (kinesin family member 5A)
- GTF3A (general transcription factor IIIA)
- CAMK2N2 (calcium/calmodulin dependent protein kinase II inhibitor 2)
- SLC2A4 (solute carrier family 2 member 4)
- DUSP1 (dual specificity phosphatase 1)
- PLD1 (phospholipase D1)
- TMEM138 (transmembrane protein 138)
- PPFIA4 (PPFI scaffold protein A4)
- H4C4 (H4 clustered histone 4)
- SLCO4C1 (solute carrier organic anion transporter family member 4C1)
- NBPF9 (NBPF member 9)
- ARSL (arylsulfatase L)
- CLBA1 (clathrin binding box of aftiphilin containing 1)
- NRSN2 (neurensin 2)
- RAB1B (RAB1B, member RAS oncogene family)
- UQCC1 (ubiquinol-cytochrome c reductase complex assembly factor 1)
- PAFAH2 (platelet activating factor acetylhydrolase 2)
- DNAJC27 (DnaJ heat shock protein family (Hsp40) member C27)
- VASH1 (vasohibin 1)
- PNPLA5 (patatin like domain 5, triacylglycerol lipase)
- FKBPL (FKBP prolyl isomerase like)
- CHST7 (carbohydrate sulfotransferase 7)
- PHF12 (PHD finger protein 12)
- TTI2 (TELO2 interacting protein 2)
- COL18A1 (collagen type XVIII alpha 1 chain)
- DENND1B (DENN domain containing 1B)
- SPR (sepiapterin reductase)
- MYO5A (myosin VA)
- SMG5 (SMG5 nonsense mediated mRNA decay factor)
- MRPL12 (mitochondrial ribosomal protein L12)
- HSD11B1L (hydroxysteroid 11-beta dehydrogenase 1 like)
- MCCC1 (methylcrotonyl-CoA carboxylase subunit 1)
- MAP3K4 (mitogen-activated protein kinase kinase kinase 4)
- CLDND2 (claudin domain containing 2)
- CPT1C (carnitine palmitoyltransferase 1C)
- ZNF787 (zinc finger protein 787)
- UBE2D1 (ubiquitin conjugating enzyme E2 D1)
- GAREM2 (GRB2 associated regulator of MAPK1 subtype 2)
- MRPL11 (mitochondrial ribosomal protein L11)
- TPCN1 (two pore segment channel 1)
- YWHAQ (tyrosine 3-monooxygenase/tryptophan 5-monooxygenase activation protein theta)
- RANBP2 (RAN binding protein 2)
- NPHP4 (nephrocystin 4)
- KIAA1191 (KIAA1191)
- TMEM37 (transmembrane protein 37)
- SYN2 (synapsin II)
- MORC4 (MORC family CW-type zinc finger 4)
- SLC5A3 (solute carrier family 5 member 3)
- SLC6A8 (solute carrier family 6 member 8)
- PIK3CB (phosphatidylinositol-4,5-bisphosphate 3-kinase catalytic subunit beta)
- ITGB1 (integrin subunit beta 1)
- KNSTRN (kinetochore localized astrin (SPAG5) binding protein)
- ZNF334 (zinc finger protein 334)
- ARMCX3 (armadillo repeat containing X-linked 3)
- RETREG3 (reticulophagy regulator family member 3)
- IL15 (interleukin 15)
- ZNF681 (zinc finger protein 681)
- KCNQ3 (potassium voltage-gated channel subfamily Q member 3)
- TMEM132B (transmembrane protein 132B)
- PPARD (peroxisome proliferator activated receptor delta)
- TATDN3 (TatD DNase domain containing 3)
- EPB41L3 (erythrocyte membrane protein band 4.1 like 3)
- DEDD (death effector domain containing)
- DALRD3 (DALR anticodon binding domain containing 3)
- CTDNEP1 (CTD nuclear envelope phosphatase 1)
- ZNF32 (zinc finger protein 32)
- AGAP9 (ArfGAP with GTPase domain, ankyrin repeat and PH domain 9)
